# CPC006 MCF7 24H-dg-041-40.0

Organism: Homo sapiens
Source: Enrichr library LINCS L1000 Chem Pert
Set type: genes differentially expressed after treatment with a drug or compound
Resource: https://clue.io/

Up-regulated or higher (154):
OTULINL, CCL18, C2CD2L, ALMS1, COL8A2, FGF8, UBE2C, AAMDC, USP14, TRIM13, HNF4G, SMNDC1, CDHR1, PTK2B, TIPARP, ADCYAP1, ARID5B, AMACR, EXD3, ALDH7A1, PGM1, STXBP2, TEAD3, HCRT, PMM2,
PLCE1, OGT, NOX4, RNF34, DCAF10, SGF29, CDH3, HDGFL3, GREM2, ADAMTS7, LMO4, ABCF2, HEMK1, CYP2W1, AOX1, CPD, JUN, SNCA, SPAG7, ADCY2, FOXC2, ZXDB, ACTL8, PROS1, ALG8,
IL4R, HADH, ARID4B, HHLA1, CPA4, CRCP, LAP3, FGL1, KAZALD1, CTRB2, DAPK1, ASRGL1, TMEM106C, CALM1, SYNGR3, ITCH, PPARG, APOE, C11ORF48, ACTG1, ZXDC, CCR9, ADH5, KIF15, UBQLN2,
BHLHE40, ABHD6, RRP8, CFH, CROCC, DPM2, CRY2, CEP76, ZWINT, CTNS, SLC27A3, CRTC3, CDC42EP4, HSD17B11, AP2S1, CETN1, TATDN2, PAX4, GRID2, EDA, SIGLEC8, ANP32A, ESR1, COL4A6, CACNA1I,
FOXRED2, COX16, DYNC2LI1, ASMTL, ERLIN1, C2CD5, SMC1A, HTR3A, H2BC8, ARID5A, FFAR2, CCL25, ALG12, CFAP410, CACNA1A, SLC25A13, APBB2, KRT5, TFEB, AMDHD2, ELP3, FAM13B, FERRY3, CYLD, PRKAG2,
FERMT2, ANK1, FBXO9, DCLK2, GNL3L, MVB12B, CRTC1, SPICE1, CBLL1, DRD2, COPS2, INVS, REG1CP, IGF1R, CACNG5, MAIP1, COL4A3, C2orf68, REEP5, DNAH9, DICER1, GAPVD1, IGF2BP2, PPP6R1, SORBS3,
CAV2, CALU, CTNNAL1, DNAJB4

Down-regulated or lower (156):
SACK1E, FLAD1, CDHR5, LAMA3, GAP43, CES3, MBTPS1, EGFL6, ELMO1, BABAM2, CCT5, APPBP2, NENF, ASNS, IL1R1, DDX5, LAGE3, GMIP, CETP, ACTB, ARL1, BCL6, MRM2, CASQ2, CNOT3,
BBS4, COX5B, CR2, CASK, DCAF16, ALOX12, GPLD1, CENPA, ACTR5, EIF5A2, IL1B, CADM4, DUSP14, ANXA3, TOR1A, CYP2C9, GAS7, ADPRM, KIFBP, ASB8, CNOT4, ABHD5, CA12, AMH, ATIC,
CYLD, GPX7, FUT2, DYRK1B, CLSTN1, DKC1, ADAM3A, ABHD2, TEDC2, ARHGAP26, FKBP15, ADAM5, CAPNS1, CNN3, RAB31, ANXA2, PAFAH1B3, SRC, GDF2, DDOST, EGFR, IKBKE, ADGRA2, CPNE3, COL5A1,
ACTA1, KEAP1, DSCR4, MAP4K4, PLEKHJ1, PTK2, CLTA, EED, PTGER4, CACNG2, WIPF2, CALR, SHLD2, HNRNPC, PTPRC, ALAD, NIBAN1, TGFBR2, TIMM17B, DR1, ACOT13, CAPRIN1, GUCA2B, TRAM2, ALOX12B,
GNAS, CIAPIN1, FBXW4P1, CLDN11, APP, FLJ11292, ADCY1, GML, HPCA, DCAKD, COX6A1, DSP, DEGS1, AMD1, FOLH1, ELF1, DUSP4, DLX4, APAF1, GUCY1A2, NOP14-AS1, BCL2L1, ADGRE3, ADH5, PAK4,
H2AC4, CNOT2, CACNG1, PHGDH, JMJD6, CNOT8, CDK2, CDH18, DNAJC1, H2AC6, H2BC9, CCL8, HOXC4, COPB2, CDC16, ZDHHC6, ANKRD12, COL4A6, BFSP2, FXYD3, ATP8B4, CHD3, COPS5, DNAJC9, CHMP6,
CD2BP2, DBN1, COL18A1, CHRNA4, GMNN, STAT5B
